TAL1 KO MOUSE GSE46970 CREEDSID GENE 1447
Mus musculus, Enrichr library TF Perturbations Followed by Expression

Study: GSE46970
Set type: genes differentially expressed after knockdown, knockout, mutation or overexpression of the named gene
Resource: http://www.ncbi.nlm.nih.gov/geo/

Up-regulated or higher (306):
Tmem47, Itm2c, Naf1, Serp1, Pkm, Cox7a2, Fabp5, Tll1, Atf5, Asb4, Tax1bp3, Cmtm3, Tead2, Cemip2, Cdh11, Epas1, Selenop, Snrk, Flt4, Pdk1, Plvap, Pcolce, Malat1, Zic2, Ddit4,
Clec1b, Rps15, Eef2, Marcks, Hmgcs1, Naca, Nucb1, Pdia4, Atp5mk, Dnajb9, Higd2a, Rnf145, Nid2, Laptm4a, Ice1, Crip2, Smyd2, Lsm4, Banf1, Sema4c, Gas5, Pdcd5, Cox4i1, Rnase4, Ackr5,
Tmed3, Gdi2, Tmem256, Slc35b1, Usp18, Lamb1, Rpl5, Zfp36l1, Pxn, Ptprm, Itga6, Rapgef5, Eif4a2, Ifitm1, Ipo11, Degs1, Dusp6, Ndufb11, Sec61g, Sec11a, Kdr, Coxfa4, Spcs3, Calr, Ednrb,
Nsfl1c, Ifitm3, Dusp1, Gabarap, Prmt1, Rps15a, Hmcn1, Lmo2, Hsp90b1, Mdh1, Nr2f2, Basp1, Tmem164, Pald1, Uqcrh, Adgrf5, Ndufb6, Hspd1, Actn4, Anxa5, Golga7, Tbcb, Lhfpl6, Magt1, Morf4l2,
Ndufv1, Ciao2b, Sparc, Mrps6, Hopx, Fau, Hspa8, Mrps33, Gimap6, Rell1, Chchd10, Dctn6, Cd81, Pcdh8, Mgat4b, Fkbp9, Rsad2, Fndc3b, Trmt112, Mpzl1, Marcksl1, Cyb5a, Itm2b, Maged2, Snhg4,
Eif1, Ckb, Unc45b, Akr1a1, Eid1, Fkbp2, Ppib, Itga8, Rpl31, Snhg3, Tm6sf1, Dad1, Elovl5, Odc1, B2m, Ctsd, Tmed2, Serpinh1, Rpl36al, Rpl36a, Bmp2, Manf, Oit3, Cycs, Rasgrp3, Atp5f1b,
Gja1, Ramp2, Phldb2, Pdia5, Ndufs8, Stab2, Stt3a, Creld2, Smad1, Snhg6, Mbnl3, Imp3, Cnep1r1, Cox8a, Gstk1, Lyve1, Mcam, Gstp1, Snhg5, Selenok, Rpl22l1, P4hb, Igf2r, Lefty2, Pde2a,
Psmb3, Herpud1, Laptm4b, Rpn1, Ptgds, Peg3, Selenos, Rpl28, Spcs2, Rps2, Macroh2a1, Pou5f1, Rpn2, Tcf4, Pdia3, Akap12, Atp5f1e, Emcn, Clptm1l, Cfap20, Cd47, Nrp2, Tmsb10, Atp6v0d1, Snhg8,
Adgrl2, Cripto, Lamp1, Pdia6, Icam2, Pla2g7, Cfl1, Asah1, Igfbp5, Lhx1, App, Prom1, Plagl1, Btg1, Cotl1, Cope, Sh3bp5, Emb, Sec61b, Eva1b, Isyna1, Mmrn2, Plpp3, Snhg12, Ppp1r14b,
Cstb, Slc3a2, Cox6a1, Actg1, Igfbp2, T, Eomes, Tspan13, Col4a1, Dlc1, Gng11, Ostc, Igfbp4, Polr2g, Mcfd2, Cfdp1, Rpl18a, Slc7a5, Xpnpep1, Lcp1, Uqcr11, Dctd, Saraf, Mixl1, Ero1a,
Arhgap29, Bst2, Hsbp1, Meis2, Eng, Gnb2, Plpp1, Dnajb11, Tnfaip1, Xbp1, Hspa5, Mmp15, Nid1, Tfpi, Slc25a4, Aplnr, Otx2, Plxnd1, Zic3, Id3, Rabggtb, Hnrnph2, Mrc1, Nop10, Mesp1,
Rars1, Gap43, Eeig2, Cdc42ep2, Col4a2, Dnajc3, Cdh5, Ccnd1, Adam9, Amotl1, Canx, Psme2, Rbms1, Pxdn, Ssr3, Osbp, Rtp4, Lrrc58, Lgals1, Sdf2l1, Tmbim6, Ndufs5, Lamp2, Tpm4, Hebp1,
Tmem255a, Sash1, Kdelr2, Id2, Syvn1

Down-regulated or lower (234):
Plek, Topors, Tex10, Mest, Psmd14, Cdk1, Esam, Ythdc1, Grb10, Atp5f1a, RPS4XP3, Slc39a8, Ctcf, Pcgf5, Tal1, Cnbp, Rps27a, Tipin, Zranb2, Chtop, Hdgf, Rspo3, Rbm15, Plcg2, Cct6a,
Nfe2, Ptbp2, Hmgb3, Apex1, Tjp1, Hnrnpu, Stard8, Hnrnpf, Rcc2, Slc2a3, Hnrnpa1, Inka1, Set, Hmga2, Dgkz, Col18a1, Lmnb1, Ccni, Utp3, Crlf3, Hey1, Fos, Npl, Lbr, Ptpre,
Prtg, Pla2g4a, Npm1, Actr3, Arhgap11a, Bmp4, Polr2m, Itm2a, Oser1, Fermt3, Glrx5, Alox5ap, Gpc3, Dppa4, Mcm4, Fbxo5, Polr1d, Rab11a, Larp7, Atf3, Prim1, Ddx3x, G3bp2, Rbm7, Hycc1,
Snrpe, Cks2, Ier2, Cse1l, Itga2b, Meg3, Ppp1r13b, Uba52, Tmem123, Isg20l2, Pcna, Hmgb1, Ythdf1, Ptprf, Lars1, Krt8, Krt18, Dnajc9, Mki67, Phlda1, Prkd1, Rap1b, Tmem131, Cox5a, Paics, Mogat2,
Gapdh, Mtx2, Hhex, Cdc20, Sox7, Snrpf, Zc3hav1l, Phlda2, Tcp1, Ctse, Rpl6, Cct2, Eif4a1, Phc1, Amd1, Nop56, Igf2bp2, H19, Hmgb2, Eif2s1, Jun, Calm2, Slc2a1, Galnt1, Nucleolin,
Morf4l1, Casp8ap2, Creg1, Cited2, Ppp1r15a, Egr1, Dazap1, Fignl1, Dek, Rnd2, H2az1, Rbbp4, Csrp2, Smc4, Naa50, Wtap, Rpl27a, H3f3a, U2af1, Ptma, C1qbp, H3f3b, Rps10, Prkar2b, Anp32b,
Rps23, Rgs5, Cmas, Vasn, Mars1, Ppm1g, Bend4, Gmnn, Rrs1, Cks1b, Asnsd1, Rps12, Mat2a, Hmgn1, Dtymk, Cul4b, Srsf1, Tmem158, Hnrnpa0, Ube2c, Gstm5, Bex1, Fbl, Ranbp1, Ran,
Mcm7, Cyba, Lin28a, Apcdd1, F2r, Ptges3, Myb, Tpm1, Pmp22, Rheb, Sp3, Lyl1, Larp4b, Mcm6, Pitx2, Dnmt3b, Prxl2a, Hexa, Slbp, Hax1, Tab2, Sf3a3, M6pr, Dnajc8, Rsl1d1,
Sirt1, Gadd45g, Rps6ka6, Psmc3, Eif2s2, Rbbp7, Fus, Mrpl23, Gata2, Nae1, Dynll2, Igf1, Tsc22d1, Gsta4, Fcer1g, Cd34, Cdk9, Cnn2, Fli1, Tmem88, Rpl17, Bms1, Usp1, Mmp9, Ddah2,
Cct5, Dnmt1, Tagln, Cdca8, Fth1, Hnrnpul1, Dhx15, Ackr3
